Organism: Homo sapiens
Source: BioGRID ORCS
Library: Bassik Human CRISPR Knockout Library (CRISPRn, knockout, Cas9)
Format: Pool, positive and negative selection
Genes scored: 19875
Analysis: Phenotype scores based on log2 fold enrichments
Hit criterion: Score.1 (T-score) > 2.5 OR Score.1 (T-score) < -2.5
Study: Han K (2020), PMID 32238925

Hits (153):
- RPL7: T-score -5.1
- PCNA: T-score -4.84
- HNRNPA2B1: T-score -4.39
- MKRN2: T-score -4.29
- UBE2G2 (ubiquitin conjugating enzyme E2 G2): T-score -4.28
- SNRPD2: T-score -4.19
- NFKB2: T-score -4.18
- TBL1XR1: T-score -3.96
- RPL31: T-score -3.93
- GART: T-score -3.88
- SLC7A6: T-score -3.87
- CSE1L: T-score -3.82
- VEZF1: T-score -3.79
- CCDC32 (coiled-coil domain containing 32): T-score -3.79
- TSPYL2: T-score -3.76
- DNAJA1: T-score -3.69
- AAGAB: T-score -3.59
- RPS18: T-score -3.53
- GLRX3: T-score -3.53
- ATXN7L3: T-score -3.48
- ATP2C1: T-score -3.46
- H2AC21: T-score -3.42
- PRPF38B: T-score -3.38
- MT1E: T-score -3.37
- SP1: T-score -3.37
- CSDE1: T-score -3.37
- TBP: T-score -3.34
- BAZ2A: T-score -3.32
- DHODH: T-score -3.31
- COA5: T-score -3.3
- AC144568.2: T-score -3.25
- TRIM28 (tripartite motif containing 28): T-score -3.22
- EIF4E2 (eukaryotic translation initiation factor 4E family member 2): T-score -3.21
- SNRNP25 (small nuclear ribonucleoprotein U11/U12 subunit 25): T-score -3.2
- GFER: T-score -3.18
- RPL9: T-score -3.18
- DEK: T-score -3.15
- LIAS: T-score -3.14
- UBL5 (ubiquitin like 5): T-score -3.11
- NPRL2: T-score -3.1
- CDK10: T-score -3.06
- PRDX6: T-score -3.05
- MYH15: T-score -3.05
- SEC13: T-score -3.02
- PSMC6 (proteasome 26S subunit, ATPase 6): T-score -3.01
- DDX54: T-score -3
- RP11-1102P16.1: T-score -3
- STRAP: T-score -2.99
- PIGY: T-score -2.99
- SUN1: T-score -2.98
- SEPHS1: T-score -2.97
- FAM153B: T-score -2.96
- CTR9: T-score -2.95
- DCUN1D5: T-score -2.93
- PLXNA4: T-score -2.92
- ARHGAP11B: T-score -2.91
- ARID1A: T-score -2.89
- RNASEH2A: T-score -2.89
- RNF150: T-score -2.88
- AP2B1: T-score -2.87
- POLH: T-score -2.87
- CHEK1: T-score -2.86
- UROS: T-score -2.85
- ZNG1F: T-score -2.78
- BCL2L1: T-score -2.84
- LYSMD3: T-score -2.83
- KIF22: T-score -2.81
- LATS2: T-score -2.8
- CEBPB: T-score -2.78
- MAPK14: T-score -2.75
- MTHFD1: T-score -2.75
- UQCR10: T-score -2.74
- INHBE: T-score -2.74
- CDK2: T-score -2.72
- P2RY1: T-score -2.72
- NUTF2: T-score -2.71
- UBE2H: T-score -2.69
- SLC7A5: T-score -2.68
- KMT2E: T-score -2.65
- KIF18B: T-score -2.65
- DKFZP434E1119: T-score -2.64
- PRRG2: T-score -2.63
- THOC6: T-score -2.63
- SREBF1: T-score -2.62
- DNAJC9: T-score -2.62
- ZBTB10: T-score -2.62
- PATE1: T-score -2.61
- RELB: T-score -2.6
- ARMC7: T-score -2.59
- PPP2R5E (protein phosphatase 2 regulatory subunit B'epsilon): T-score -2.58
- H2AC20: T-score -2.58
- NXT1: T-score -2.57
- GPX1 (glutathione peroxidase 1): T-score -2.56
- RPL23A: T-score -2.56
- KCTD10: T-score -2.56
- RP11-514P8.7: T-score -2.56
- RP5-850E9.3: T-score -2.56
- VGLL4: T-score -2.55
- TBC1D3B (TBC1 domain family member 3B): T-score -2.54
- TAOK1: T-score -2.53
- MBNL1: T-score -2.52
- CDIPT: T-score -2.52
- HEATR3: T-score -2.52
- TASP1: T-score -2.51
- CD84 (CD84 molecule): T-score 2.51
- NSMCE3: T-score 2.52
- FAM3C: T-score 2.54
- ZYG11B: T-score 2.56
- RPL19 (ribosomal protein L19): T-score 2.58
- UQCRH: T-score 2.58
- MARK2: T-score 2.61
- STPG4: T-score 2.62
- TIA1: T-score 2.63
- MTREX: T-score 2.67
- RUSC1: T-score 2.68
- DOCK7 (dedicator of cytokinesis 7): T-score 2.68
- RPS27: T-score 2.7
- ING3: T-score 2.7
- MARK3 (microtubule affinity regulating kinase 3): T-score 2.71
- NUP58 (nucleoporin 58): T-score 2.71
- RBFA (ribosome binding factor A): T-score 2.72
- MYL12B: T-score 2.73
- RP11-126K1.2: T-score 2.73
- APOC1: T-score 2.74
- IRS1: T-score 2.75
- UPF3B: T-score 2.75
- TESPA1: T-score 2.78
- ELAVL1: T-score 2.79
- DLGAP1: T-score 2.8
- SLC27A3: T-score 2.83
- AP005482.1: T-score 2.83
- MBTD1: T-score 2.87
- RPL18A: T-score 2.89
- S100A8: T-score 2.95
- EZH2: T-score 2.98
- SIKE1 (suppressor of IKBKE 1): T-score 3.01
- PTPN2: T-score 3.04
- IGF2BP1: T-score 3.04
- EED: T-score 3.06
- NAPG: T-score 3.07
- LDB1: T-score 3.08
- BTBD8: T-score 3.1
- BRAP: T-score 3.16
- MAU2: T-score 3.22
- SMYD5: T-score 3.28
- MRPL34: T-score 3.41
- CPSF3: T-score 3.48
- RIC8A (RIC8 guanine nucleotide exchange factor A): T-score 3.76
- STAG1: T-score 3.81
- TMEM179B (transmembrane protein 179B): T-score 4
- BGLAP: T-score 4.03
- PCBP2: T-score 4.42
- RHOA: T-score 5.31

Screen: Response to KRAS inhibitor in NCI-H23, ARS-853 5.0 µM
KO of genes with a positive Tscore results in increased resistance to the KRAS inhibitor ARS-853, KO of genes with a negative Tscore results in increased sensitivity to KRAS inhibitor ARS-853
Cells: NCI-H23 (Lung Adenocarcinoma Cell Line)
Setup: Drug Exposure, 21 Days, ARS-853 5.0 µM
Phenotype: response to chemicals
